6hr ethionamide
Rattus norvegicus, Enrichr library TG GATES 2020

Set type: genes differentially expressed in rat or human cells and tissues after a compound
Resource: https://toxico.nibiohn.go.jp/english/

Genes (1829):
Pkn1, Mideas, Zc3h8, Mdm4, Znrf2, Psph, Tcf19, Srp68, Ipo5, Tex30, FAM177A, Gtf2f2, Zfp330, Lpcat3, Nop2, Nat10, Gas5, Rnps1, Eprs1, Epha4, Dnajc3, Rbms2, Wdr75, Cebpb, Mybbp1a,
Fbxo46, Sdad1, Rnf185, Tubb2a, Plxnb2, Maged1, Dock11, Kank1, Gmcl1, Clk4, Tgm2, Hectd2, Acot4, Nans, Raph1, Ypel3, Crybg2, Igfbp1, C1h19orf12, Ube2e1, Arhgap26, Iars1, Ccny, Bmf, Polr1a,
Cyp39a1, Prkcz, Utp20, Aldh18a1, Ddx18, Psip1, Timcc, Minpp1, Lman1, Nhlrc2, Cdyl, Igf2r, Nacc2, Dcaf8, Dpy30, Ppox, Myo18a, Gclm, Dars2, Pus3, Gpr137b, Tsku, Utp3, Rab27a, Hes6,
Slc4a1ap, Sowahc, Stau2, Acbd3, Acot13, Gnl2, Hgh1, Tgs1, Tfe3, Tbx3, Naa12, Slc16a6, Siah1, Adpgk, Plekha1, Gtpbp3, Btg2, Fig4, Ddx21, Dpy19l1, Stk10, Irf2bp2, Msmo1, Fzr1, Cebpz,
Snapc5, Sys1, Pinx1, Lrrc8c, Heatr4, Nup153, C1S1, Onecut2, Grtp1, Dhrs1, Chd1l, Rint1, Hmgcr, Fgr, Slc25a16, Plaa, Pcbp4, Exoc2, Mettl3, Aimp2, Slc12a7, Eif2s1, Sulf2, Nlk, Tlk1,
Tent5a, Cnksr3, Crcp, Mast4, Arsa, Mrps2, Tmem106a, Arpin, Myo5b, Unc5b, Shisa5, Men1, Tepsin, Ddx56, Riok1, Fam98a, Nufip1, Polr1g, Mtss1, LOC102552343, Naa16, Ces1c, Xpo4, Eif1a, Slc25a15,
Dpys, Zfas1, Rfx7, Cav2, Ppp1r27, Aldh1a3, Pals1, Vsig10, Pold3, Ift54, Il10rb, Retreg1, Ube2g2, Polg2, Utp25, Ell2, Lmbr1, Fem1b, Tom1l1, Farsa, Add1, Stbd1, Nol9, Pnkd, Hexim1,
Usp24, Tomm20, Ccl3, Zfp703, Pard3, Edc3, Ipo4, Snapc1, Opn3, Adgre1, EIF3J1, Clcn3, LOC100910424, PRSS43, Foxn3, Trabd, Palmd, Atf3, C1h19orf48, Pomk, Zpr1, Srxn1, Trim8, Creb3l2, Trim2,
Wdfy1, Cenpm, Stim1, Pxdc1, Dusp10, Wsb1, Rab11a, Slc22a7, Gdap2, Sec22b, Ablim3, Ttbk2, Got1, Tmem9, Cndp1, Esf1, Prickle1, Tyk2, Rab6a, Myc, Ccdc107, Aldh6a1, Zfp142, Ttc13, Uba7,
Pelo, Gemin8, Slc25a25, Scamp2, Tp53rkb, Fbxo11, Nnmt, Eif3b, Lrrc59, Icam2, Ccnd1, Ipo7, Slc25a13, Crem, Nus1, Kctd20, St8sia3, Hps6, Dcp2, Nadk, Gtpbp4, Eef1e1, Fn3krp, Ngdn, Ptprd,
Ccnd2, Cks1b, Kidins220, Tspan12, Lasp1, Ldaf1, Plpp5, Arrdc4, Mcm4, Rab8b, Shq1, Rsbn1, Mrpl51, Ifit2, Tmem218, Nectin2, Mex3d, Txndc5, Trim27, Aatf, Tmem216, Heatr1, Tmem144, Extl1, Jund,
Irs2, Tmem68, Erbb3, Emc9, Nedd4l, Ier3, Sfmbt1, Tef, Prr5, Thg1l, Trib3, Ago1, Xkr8, Kdm5a, Tmem230, Nvl, Cog4, Lss, Mettl16, Brwd3, Erap1, Nadsyn1, Rangap1, Atf6, Slc35f5,
Ppp1r21, C5h1orf210, Stat1, E2f5, Ubxn8, Mylk, Akap8, Itgav, Errfi1, Rnf146, Mrpl39, Cd63, Kank2, Rnf19a, Hnrnpdl, Rps6ka3, Gar1, Pnrc1, C7h19orf25, Trappc1, Tubb6, Rnmt, H1f0, Cpt2, Nr1i2,
Nob1, Fkbp11, Cyp51, Pla2g15, Tm9sf4, Rae1, Trappc9, Myo1d, Prxl2c, Ndufaf4, Xpnpep2, Ppp2r5c, Hmox1, Neurl3, Anxa11, Mafk, Isyna1, Ctdsp1, Btg3, Riox1, Dynlt2b, Lmna, Slc25a33, Akap12, Tbc1d31,
Ddi2, Tceal1, Mnd1, Svip, Enoph1, Amacr, Sez6, Cep76, Wasf1, Smim24, Gnpnat1, Rex1bd, Zfp143, Cd1d1, Nceh1, Cr1l, Ddx49, Bms1, Zfyve21, Eif1ad, Wdtc1, Ddc, Epc1, Slc7a5, Bag5,
Snapc3, Zfp84, Hpf1, Asf1a, Nr1h3, Rassf8, Brix1, Vps26a, Mex3c, Ddit3, Tmem268, Pcgf5, Ivd, Zfhx3, Prox1, Lias, LOC102552369, Csnk1g3, Zbtb35, Commd7, Nup54, Nr2c2ap, Slco2b1, Trmt6, Ly96,
Nfkbib, Trmt1, Sac3d1, Fads1, Poc1b, Lysmd2, Nup210, Esrrg, Dph5, Pklr, Amz2, C5h1orf50, Iyd, Rif1, LOC100911553, Eef1akmt2, Eif3d, Lrp2, Zfp532, Slc22a4, Impa1, Sesn2, Emc6, LOC102551991, Mtpap,
Kdm1b, Akap17a, Aass, Tdrd7, LOC100909675, Clk1, Nupr1, Tomm5, Alad, Gpatch11, Exph5, Rbbp9, ALDR5, Lmo4, Gtpbp2, Cdk8, Cd47, Stab1, Rpa1, Tnfrsf21, Irx1, Lin52, Nherf1, Hsf1, Plgrkt,
Ugdh, Ier2, Nup133, Ltv1, Tma16, Atp11a, Atp11b, LOC102549942, Akip1, Man1b1, Abhd5, Rt1-ec2, Slc35e1, Upf3b, C8h11orf65, Znhit2, Tet3, Fech, Zscan12, Tasp1, Fmo3, Ufl1, Ddias, Clcn6, Bkgd,
Ca2, Snrpd1, Brf2, Bloc1s1, Pvr, Wipf1, Mbd1, Nifk, Gstm7, Dut, Irf6, Ccar1, Mphosph10, Hspb8, Eif2b3, GM20517, Sumf2, Wdr3, Poglut2, Fabp7, Pdia4, Pdk4, Aif1, Ube2e3, Dapk1,
Nipal2, Arpc5l, Adnp2, Klf10, Gsdmd, Ctps2, C9orf72, Zfp764l1, Bltp1, Arl4a, LOC100911498, Chmp3, Bud23, Itpr1, Kctd13, Slc31a1, Klc4, Lama3, Mgat2, Gla, Czib, Dimt1, Cherp, Lrp11, Apool,
Dbr1, Casp8, Trmt2a, Naa20, Ccdc149, Pik3c2g, Phgdh, Eef1akmt1, Strn, Ergic3, Klf2, Fmo1, Lrp5, Igfbp3, Psmg3, Elac2, Gulo, Tab3, Sptbn2, Stn1, LOC134484068, L3mbtl3, Srsf10, C1galt1, Rab5a,
Pnck, Stac3, Mipep, Tead1, Uspl1, Leprot, Usp36, Cnot6, Ddb1, Sec23b, Cep170, Mmut, Eea1, Dnajc24, Ptpn3, Jpt2, Rab30, Rab17, Rfc1, Paxbp1, Cited4, Dstl1, Apaf1, Asns, Bcl3,
Swi5, Ncald, Nup98, Mmachc, Rnaseh2a, Xrcc5, Wfdc3, Slc35e3, Cndp2, Msrb2, Zfand2a, Ttc8, Pi4ka, Hrk, Asl, Ccdc137, Tti1, Polr3d, Aimp1, Inip, Acbd4, Atf4, Dpy19l4, Arf6, Slc25a45,
Tafa1, LOC100912041, Drgx, Nop9, Hars1, Blvra, Btd, Nck1, Trpc2, Frg1, Golm1, Nol12, Chac2, Mthfr, Galnt2, Ccdc86, Itfg2, Pfas, Prmt5, Siah2, Nopchap1, Ier5, Zscan26, Arfgap3, Urb1,
Enpp4, Pla2g12a, Prkdc, Pdcd11, Slc6a9, Ubr3, Poglut3, Tspyl4, Thap7, Cfhr4, Nxt2, Ero1b, Gemin4, Rarb, Nucleolin, Map2k1, Cdh2, Pgam5, Agl, Arpp19, Pcdh18, Fmo4, Ciapin1, Mtap, Lynx1,
Cdk2ap2, Krr1, Tpcn1, Lyst, Rab40b, Ppil4, Fam149a, Shld2, Eipr1, Slco2a1, Heca, Abtb1, Clu, Slc30a7, Plbd2, Xylt2, Aga, Slc35b1, Tbl3, ZNF436, Slc29a1, Grpel2, LOC102550824, Zfp655, Tasor2,
Gars1, Pbrm1, LOC684841, Id4, Lclat1, Clock, Stard3nl, Ppargc1a, Tmlhe, Ifgga2l1, Klf11, Sds, Cebpg, Adh4, Psen2, Impdh2, Klhl2, Armc9, Clcn5, Slc22a30, Il33, Nat8, Traf2, Topbp1, Anpep,
Lysmd4, Dhrs7, Meox2, Zftraf1, Cklf, Hdc, Rab11fip5, Abcb1a, Pde6d, Tyro3, Jun, Ccpg1, Lap3, Zbtb4, Abhd12, Prdm10, Ermp1, Taf1d, Fosl2, Scamp1, Abhd15, Cpne3, Tor1aip2, Galm, Rapgef2,
Ctf1, Bdh1, U2af1, Hdac2, Alg12, Hdac1, Prpf39, Ntpcr, Tssc4, NAIP3, Sema4g, Eola1, Mturn, Rora, Vegfa, MINUTE, Bcs1l, Fuca2, METTL7A1, Osbpl8, Frmpd4, Atrn, Zfp704, Lmo7, Atg13,
Eeig1, Chac1, Snrpb2, Bop1, Diaph1, Stx5, Slc71a2, Stx2, Abcb6, Zfp770, Sptbn1, Tbrg4, ZFP114, Idi1, Wdr43, Pxylp1, Idh3a, Tbccd1, Otub2, Apela, Fibin, Ppih, Manf, Fabp12, Arhgap35,
Zfp639, Pdk2, Umps, Id1, Tbc1d15, Dusp5, Veph1, Apon, Mybl1, Tent4a, Slc6a12, Mettl5, Sema3c, Dennd2d, Cyb5r4, Kat2b, Cflar, Tmem123, Fmo2, Bbc3, LOC102555400, Pcyox1, Baz1a, Grwd1, Arfip2, Por,
Appbp2, Pitpnb, Vnn1, Cavin3, Pisd, Crym, TRIM34B, Pigp, Slc35b3, Rpl26l1, Evi5, Gstcd, Pde4b, Adprm, Usp10, Rrp9, Tbc1d9b, Mrps18b, Gmppb, C1rl, Trmt61a, Dpy19l3, Sprtn, Shkbp1, Sirpa,
Rassf1, Blzf1, Srfbp1, Lrrc40, Tmbim7, Hace1, Msra, Mettl15, Tango2, Sorbs2, Tsen2, Tsc22d2, RT1-Ba, Nfkb2, Polr1e, Gpc4, Lsg1, Rdh5, Dao, Ccdc120, Sumf1, Pfkfb1, Sbspon, Eif2ak3, Zfp598,
Coro7, Zfp467, Uba5, Serinc5, Insig2, Ripply1, Smad5, Gabpb1, Mdfic, Cep57, Slc35a3, Stk17b, Mcts2, Tp53bp2, Slc38a9, Dhx37, Gtf2h1, Abca1, Hmgcs1, Klhl7, RT1-S3, Hnrnpm, Cenpt, Atl3, Mxi1,
Mettl14, Pced1b, Ube2j1, Hinfp, Zbtb1, Tmem39a, Junb, Taf13, Acp6, Arcn1, Gadd45a, Lgals2, Oaz2, Vldlr, Csrp2, Arhgef19, Cd99l2, Lrrc42, H6pd, Ctdsp2, Golph3l, Dhdds, Efr3a, Tmem50a, Icoslg,
Mtmr6, Mapk9, Sox6, Rrp12, Avpr1a, Adam15, Slc39a8, H2AW, Nudt18, Anks4b, AKR7A5, Ptpn21, Slc67a2, Usp28, Dhx58, Gpr146, Cldn25, Smchd1, Mcm7, Prps2, Cmtm6, Saraf, Myorg, Cast, Pals2,
Gcdh, Rnf8, Tpp1, Nprl2, Borcs8, Med7, Slc25a29, Sh3bgrl, Fam222a, Cyp2j3, C11h21orf91, Rab10, Sesn1, Zbtb21, Daglb, Itgb5, Gtf3c6, Tyw1, Oplah, Adgrv1, Nectin3, Fen1, Zfp568, Unc119, Ankrd27,
Anks1a, Clpx, Gucy1b2, Adipor2, Ets2, Stard3, Avpi1, Tmem11, Eif4e3, Spata2L, Slc18a1, Plce1, Ppm1g, Nr0b2, Dnajb9, Bbs2, Nle1, Pts, Abcg2, Rrp1, Eps15, Ttc3, Mgam, RT1-CE16, Isoc1,
Zfp36l1, Lto1, Vcpip1, App, Smyd5, Ncdn, Ppp3cb, Ggct, Acox3, Ptprs, Sec14l2, Slc39a10, Pdrg1, Spink1, Fam117b, Nol10, Abcc4, Enpp2, Ubr7, Gtf2i, Znrd2, Fem1a, Skap2, Adam17, Dzip1,
Smarca2, Dtx4, Zcchc24, Nfu1, Lgsn, Rrp1b, Chmp1b, Spring1, Dhtkd1, Lox, Cstpp1, Gpr155, Tefm, Lgalsl, Ephb4, Wdr70, Noc4l, Oma1, Ppm1k, Riok3, Nr3c2, Lima1, Acss2, Ifrd1, Cryz,
Nfe2l2, Arsb, Grb10, Zdhhc23, Bbs9, Bloc1s4, Ipp, Tmem185b, Plekhb1, Mettl13, Fnip2, Slc38a2, Ruvbl2, Vps13b, Hip1, Zbtb42, Zbtb8os, Atp6ap2, Simc1, C12h12orf76, Mis12, Aars1, Islr, Polr1c, Usp6nl,
Dcaf7, Tmem150a, Lpgat1, Nol8, Rabggtb, Gart, Zfp622, Smndc1, Dnajb11, Hdhd3, Ube2d1, Xdh, Ano10, Cptp, Tnfrsf12a, Adam11, Foxk2, Acot2, Syncrip, Pno1, Cask, Tspyl2, Rpf2, Efna5, Cobll1,
Taf1b, Syngr1, Erh, Qtrt1, Omd, Nqo1, Frrs1, Sectm1b, Glrx, Ufm1, Nr5a2, Pank2, Ncoa1, Orc2, Homer1, Atoh8, LOC100911534, Sat2, Mcur1, Psd3, Txnl4b, Hmces, Nudt4, Hat1, Hspa13,
Pias1, Epcam, Abat, Lsm8, Tgif1, Agtrap, Tsr1, TCPM1, Nip7, Snx25, Tpm3, Mrps31, Pet100, Phactr1, Zfand5, Slc7a11, Enc1, Dbp, Axin2, Nt5dc1, Caprin2, Rad17, Zfyve26, Rbpms2, LOC102547700,
Mcu, Edrf1, Enox2, Dhcr7, Zmat1, Klhl15, Afg2a, Tppp, Riok2, Scaf8, Mgst2, Edem1, Spsb4, Lman2l, Zfp180, Pdp1, Nme3, Polr3g, Ranbp2, Parva, Ghitm, Selenop, Gprasp2, Ctps1, Dhrs3,
Id2, Ifrd2, Xpo7, Amfr, Vps37a, LOC100912449, Armcx3, Bri3bp, Rnf138, Bet1l, Galnt11, Gdf15, Parp16, Dcun1d4, Ercc6, Atad3a, Mthfsd, Ddx10, Mdn1, Angptl4, Pabpc1l2a, Med31, Cry1, Gsap, Cdkn1a,
Retreg3, Birc2, Zmynd19, Mcm6, Pafah1b2, Ctc1, R3hdm2, Kti12, Nox4, Fn3k, Serpina7, Pcnx4, Nop56, Btg1, Dkc1, Golt1b, Adss1, Mapkapk2, Arb2a, Rpp38, Slc22a8, Eif4ebp1, Eif3c, Nhej1, Ccdc28b,
Atp23, Gdf11, Trit1, Bmal1, Ppp1r15a, Vps41, Agmo, Suox, Vma22, Ppp2r3a, Smn1, Nolc1, Slc2a5, Sephs1, KIS2, Cfap36, Cdkn2aip, Polr3a, Casp3, Kmo, Cnn3, Pgap2, Rab2b, Timm8a1, Mios,
Prcd, Ext1, Zfp386, Zbtb8a, Corin, Ppp1r12a, Tcerg1, LOC102554026, Amigo3, Afg2b, RPS4L, Exosc1, Atp5if1, Cert1, Ccdc174, Sgpl1, Fbxl5, Cxcl10, Xpot, Sfxn5, Fgf21, Anp32a, Ca3, Tgfa, Snx27,
Rnaseh2c, Phtf2, Mlec, LOC102550246, Mllt3, Ppp1r15b, Ptpra, Zcchc7, Ccdc134, Large1, Ptbp2, Mccc1, Hacl2, Timm9, Apol9a, Tmem115, Tbpl1, Osgin2, Rrs1, Xrcc6, Fdft1, Selenos, Akr1c3, Tmem33, Krt87,
Ccng2, Retreg2, Parp14, Gnl3, Dpysl2, Sars1, Acat2, Arhgap18, Nedd9, Ccdc68, Prkacb, Hccs, Maff, Swsap1, Cinp, Rmp24, Dram2, Bhlha15, Ikbip, Khnyn, Cpped1, Rufy1, Bysl, Atosa, Glyctk,
Aen, Dus4l, Elapor1, Cebpd, Nrip1, Prmt7, Zfp385b, Prkcb, Ocrl, Foxn2, Pes1, Fabp5, Zbtb38, Capns1, Nudt2, Mycbp2, Polr1b, Rpa2, Spa17, Fgf1, Poc5, Rhob, Aebp2, Mipol1, Map2k6, Lamtor3,
Arfip1, Fbxl12, Mad1l1, Slc46a3, Tlr7, Sik1, Hlcs, G0s2, Wars1, Mppe1, Fam151b, Actn1, Nat8f4, Mlxipl, Cideb, Lrp1, LOC102546432, Rab24, Rrp8, Rnf213, Nfat5, RGD1564480, Otud6b, Zdhhc9, Gmpr2,
Paqr7, Fip1l1, Zyg11b, Bzw2, Mafg, Tcea3, DENN2B, Ano9, Cyp17a1, Tfdp2, Ccni, N4bp1, Gadd45g, Adamts7, Pggt1b, Psat1, Rars1, Farsb, Preb, Slc35d2, Mettl2a, Ddx20, Stxbp3, Nmd3, Rtn4rl1,
Psmg2, Rcc2, Yeats2, Otud4, Ireb2, Ip6k1, Ankrd33b, Carhsp1, Fbxo30, Wdr46, Vhl, N4bp2l1, Adrb2, Ripk4, Cdca3, Rab4a, Mrm3, Lysmd3, Lix1l, Glt8d1, Cbr4, Ift46, Arsk, Mageh1, Fem1c,
Fam72a, Prkrip1, Sdc4, Glyatl2, Slc25a23, Lsm10, Kdm6b, Tbc1d23, Acyp2, Ddb2, Osgepl1, Macir, Gin1, Phtf1, Tars1, Lpin2, Efhd2, Nqo2, Slc16a7, Trim36, Sppl2a, Aldh5a1, Lzic, Mknk2, H2al2l,
Nudcd1, Pcsk9, Hoga1, Ctla2a, Rnf4, Cdc26, Zfp933, Lrrfip1, Nmrk1, Ctu2, Cdkl5, Cks2, Tspan6, Slc44a1, C2cd2, Amigo2, Sft2d2, Atxn7l1, Yars1, Gmps, Hykk, Nfil3, Srsf2, Arid5b, St13,
Zfp455l1, Mdm2, Iftap, Nop58, Hyou1, Mrto4, Rfc4, Mak16, Pgm1, Rbm34, Kdm3a, Hgsnat, Pa2g4, Prim2, Pkdcc, Mdp1, Gyg1, Pbdc1, Polr1f, Thnsl2, Whamm, Il7r, Ubiad1, Zfp61, Tex10,
Fam76b, Gchfr, Mars1, Ilf2, Luc7l1, Rpl7, Gpatch4, Ehd4, Mtmr10, Tmem106c, Gadd45b, Zfp280c, Tradd, Fkbp5, Tnfaip3, Pak1ip1, Cc2d2a, Rig1, Fam174c, Tbc1d14, Tp53inp1, Gramd4, Kin, Wdr89, Cimap1b,
Stx18, Prkra, Cyp2d4, Spry1, Prkaca, Snrpa, Atp9a, Abhd6, Ddx27, Rbp2, Nif3l1, Hyls1, Ptprn, Slc35a1, Cdc37l1, Aco2, Ociad2, Shank2, Oser1, Igip, Tmem41b, Piga, Sdf2l1, Hspa5, Tcf7l1,
Micall1, Znhit6, Polb, Ifnar2, Utp15, LOC120102855, Nln, Pcmtd2, Ccl5, Rtf1, Tfb1m, Zbtb2, Slc25a24, Pcnx1, Ces1e, Trim5, Apex1, Dtwd1, Fam167b, Mmrn2, Epb41l1, Gprc5c, Mbnl2, Cetn2, Hsd17b7,
Anapc16, Gopc, Xylb, Mef2d, Slc25a28, Ppp1r2, Rnf39, Bri3, Supt20h, Cep44, Cep15, Akap13, Ddit4, Vav2, Zc3h7a, Twsg1, Inpp5f, Acbd5, Lrif1, Chdh, Ppp1r26, Jmjd6, Rnf111, Ctsl, Slc1a4,
Zbtb18, Arih1, Lrba, Shf, Inhbe, Tmed3, Thoc5, Dixdc1, Nop14, Mpdz, Lrp3, Thumpd3, Sult1c2a, Frk, Rbm4b, Tmem263, Nsun2, Whr1, Tmem147, Rnf128, Slc3a2, Pank3, Gkap1, Zfp202, Sec24d,
Trim39, Qsox2, Nars1, Pank1, Wasl, Sidt2, Snx19, Smim1, Nr1d2, Abracl, Wdr74, C1h19orf33, Cpap, Ulk2, Tfg, Nfib, Slc7a1, Tmem98, Kctd6, Pld3, Btaf1, Rab32, Dmac2l, Phkb, Sorl1,
Ubr2, Gstt2, Cul2, Prkaa2, Tut7, Traf6, Nudt9, Ppat, Coprs, Il15, Mapre3, Copg2, Hsp90b1, Mab21l3, Siae, Bnip3, Abraxas2, Pck2, Egr1, Zfp354a, Atg16l1, Abca3, Herpud1, Nop16, Rab34,
Per2, Mmgt1, Smap2, Ptrh2, Osgin1, LOC102549726, Pdia5, Ticam1, Rrp15, Mmp19, Cyb561a3, Cdv3, Atp6v1a, Naa15, Rnd3, Mga, Polr3f, Pus1, Creld2, Syne2, Gstm3, Washc4, Setd4, Tsc1, Il23a,
Ankrd46, Mrpl47, Mrpl14, Ifnar1, Utp4, Me1, Cxcl12, Aktip, Arfgap1, Itsn2, Jam2, Cep152, Txnrd1, LOC102555377, Plk2, Hsdl2, ZNF35, Adcy6, Abcc6, Tmem62, Lbp, Fxyd1, Xtbd1, Lyar, Kansl2,
Skil, Pigc, Cwc22, Tjp2, Rnf141, Ccl26, Ankfy1, Rhbdd1, Ca14, Cxcl13, Ube2f, P2ry1, Tmcc1, Ppp2ca, Pparg, Rnf144b, Acad10, Atrx, Pcsk6, Eif4e2, Eif2b1, Arrb2, Ntmt1, Rnls, Sh3gl3,
Alg13, Lcmt1, Alkbh1, Slc9a6, Atp1b1, Nrep, Pigt, Cela1, Prpf4b, Smc2, Ftsj3, Arf3, Ogt, Mblac1, Tomm70, Rasgrp2, Ppan, Med11, GM14744, Sidt1, Wnt2, Prmt3, Slc23a2, Cobl, Dcaf6,
Usp1, Pdcd4, Eif2s2, Arl14ep, Abraxas1, Ercc8, Ldhd, Nsdhl, Hfe, Bfar, Akap7, Enpp1, Anxa4, Pprc1, Klf6, LOC102547242, Tat, Maged2, Dhx9, Ccng1, Kdm6a, Ldlrap1, Trub1, Nrg1, Noc2l,
Nmi, Atp1a1, Dapk2, C13h1orf115, Atp8a1, Zfp280d, Acsl3, Utp14a, Ptprf, Ythdf2, Reps2, ZMIZ1OS1, CGCT, Wdr5b, Wdr12, Elp1, Ei24, Aadac, Slc16a10, Rraga, Sh3yl1, Cep70, Tiparp, Atmin, Slc6a4,
Ttpal, Rb1, Gmfb, Snx7, Slirp, Slc26a8, Rhobtb3, Gstp1, Dhx16, Kiaa0232, Cnih4, Zfp612, Cgn, Ptgr1, Lgals8, Slc25a10, Magi3, Ncor1, Yju2b, Fundc1, Nfe2, Macrod2, Smim29, Dnajc21, Qprt,
Fundc2, Ift25
